# zomepirac-3454

Organism: Homo sapiens
Source: Harmonizome dataset CMAP Signatures of Differentially Expressed Genes for Small Molecules
Set type: small molecule perturbation
Association: gene-small molecule associations by differential expression of gene following small molecule perturbation
Measurement: gene expression by microarray

Increased expression (98):
ZKSCAN5, SERPINA1, COL5A1, CFLAR, RGS10, MCOLN1, EFNA3, STX7, SEC24D, SLC1A4, GUK1, SLC24A3, TRD, CACNG4, MZT2B, GSTM1, GLRX3, CDK19, SMIM14, ZMIZ2, RAB3A, TRAF2, DHX34, CARF, GIT2,
REM1, EPHB2, MAST3, OAZ3, H1-3, USP12, H2AC18, NCAPH2, TCF4, DNPEP, SIDT2, SSTR5, PIGN, PPP2R5B, USP36, KLHL20, MEFV, APOBEC2, ENTPD4, SYT12, H3C11, FLRT3, RFPL1S, FSCN1, KRT17,
XRCC2, ADARB1, MOCS1, COMT, PSMB2, RALGPS1, TBX19, KDM5D, RALGDS, WDR59, AMT, USB1, AFG2B, TAPBP, TUT4, VPS13D, DOK1, HERC4, RECQL5, CD83, ARHGEF4, FST, YIPF2, KBTBD11, NMT1,
LHX6, ATRX, DAPP1, TNFSF13, RAB11B, TMEM209, ENTPD6, TIMELESS, ZBTB44, CDC42EP2, CLCF1, TJAP1, ARL4C, H4C6, CHRNB1, SH2B1, SOS2, GSK3A, APOM, GYG2, ICAM1, MCF2L, SH2D3A

Decreased expression (97):
- APBB3 (amyloid beta precursor protein binding family B member 3)
- XAB2 (XPA binding protein 2)
- ZNF552 (zinc finger protein 552)
- FRK (fyn related Src family tyrosine kinase)
- FAN1 (FANCD2 and FANCI associated nuclease 1)
- S100A4 (S100 calcium binding protein A4)
- CDK20 (cyclin dependent kinase 20)
- BMERB1 (bMERB domain containing 1)
- AFF4 (ALF transcription elongation factor 4)
- UBQLN4 (ubiquilin 4)
- C1orf159 (chromosome 1 open reading frame 159)
- RCOR3 (REST corepressor 3)
- NCK2 (NCK adaptor protein 2)
- MAN2C1 (mannosidase alpha class 2C member 1)
- NUS1P3 (NUS1 pseudogene 3)
- GPR143 (G protein-coupled receptor 143)
- LYPD1 (LY6/PLAUR domain containing 1)
- GTF3C5 (general transcription factor IIIC subunit 5)
- SLC26A2 (solute carrier family 26 member 2)
- TIMM50 (translocase of inner mitochondrial membrane 50)
- TCTN1 (tectonic family member 1)
- CDKL3 (cyclin dependent kinase like 3)
- RNF121 (ring finger protein 121)
- CTNNBIP1 (catenin beta interacting protein 1)
- GTF2F2 (general transcription factor IIF subunit 2)
- DSCAM (DS cell adhesion molecule)
- SAV1 (salvador family WW domain containing protein 1)
- OXTR (oxytocin receptor)
- ERO1A (endoplasmic reticulum oxidoreductase 1 alpha)
- SLC12A7 (solute carrier family 12 member 7)
- SRD5A3 (steroid 5 alpha-reductase 3)
- NBEAL2 (neurobeachin like 2)
- LYRM9 (LYR motif containing 9)
- SH3BGR (SH3 domain binding glutamate rich protein)
- ZC3H3 (zinc finger CCCH-type containing 3)
- KCNK15 (potassium two pore domain channel subfamily K member 15)
- STRN4 (striatin 4)
- HS1BP3 (HCLS1 binding protein 3)
- ATAD5 (ATPase family AAA domain containing 5)
- CAPG (capping actin protein, gelsolin like)
- TAF4B (TATA-box binding protein associated factor 4b)
- CDK3 (cyclin dependent kinase 3)
- SUZ12P1 (SUZ12 pseudogene 1)
- KCNN4 (potassium calcium-activated channel subfamily N member 4)
- CHAC1 (ChaC glutathione specific gamma-glutamylcyclotransferase 1)
- FAM114A2 (family with sequence similarity 114 member A2)
- GUCY1B2 (guanylate cyclase 1 soluble subunit beta 2 (pseudogene))
- SAMHD1 (SAM and HD domain containing deoxynucleoside triphosphate triphosphohydrolase 1)
- CLCN2 (chloride voltage-gated channel 2)
- PLCB3 (phospholipase C beta 3)
- TAGLN (transgelin)
- ITPKC (inositol-trisphosphate 3-kinase C)
- CLDND1 (claudin domain containing 1)
- CCDC85C (coiled-coil domain containing 85C)
- WBP2 (WW domain binding protein 2)
- BCL11B (BCL11 transcription factor B)
- GUSBP3 (GUSB pseudogene 3)
- ELOVL4 (ELOVL fatty acid elongase 4)
- FMO4 (flavin containing dimethylaniline monoxygenase 4)
- ABCA3 (ATP binding cassette subfamily A member 3)
- C5 (complement C5)
- MED9 (mediator complex subunit 9)
- USP20 (ubiquitin specific peptidase 20)
- PPT2 (palmitoyl-protein thioesterase 2)
- CHST7 (carbohydrate sulfotransferase 7)
- ZNF211 (zinc finger protein 211)
- FOCAD (focadhesin)
- LGALS3BP (galectin 3 binding protein)
- PLEKHO1 (pleckstrin homology domain containing O1)
- EML4 (EMAP like 4)
- FEM1C (fem-1 homolog C)
- MRPL52 (mitochondrial ribosomal protein L52)
- ZNF468 (zinc finger protein 468)
- SREK1IP1 (SREK1 interacting protein 1)
- WDCP (WD repeat and coiled coil containing)
- RWDD3 (RWD domain containing 3)
- CEBPZ (CCAAT enhancer binding protein zeta)
- CRY2 (cryptochrome circadian regulator 2)
- SCAMP4 (secretory carrier membrane protein 4)
- ROM1 (retinal outer segment membrane protein 1)
- PIGH (phosphatidylinositol glycan anchor biosynthesis class H)
- SPATA2L (spermatogenesis associated 2 like)
- NIPAL2 (NIPA like domain containing 2)
- PGP (phosphoglycolate phosphatase)
- LHPP (phospholysine phosphohistidine inorganic pyrophosphate phosphatase)
- EPPK1 (epiplakin 1)
- RBM41 (RNA binding motif protein 41)
- JADE3 (jade family PHD finger 3)
- MCOLN3 (mucolipin TRP cation channel 3)
- KRT8P12 (keratin 8 pseudogene 12)
- MYL5 (myosin light chain 5)
- OR7E156P (olfactory receptor family 7 subfamily E member 156 pseudogene)
- SERPINF1 (serpin family F member 1)
- TOM1 (target of myb1 membrane trafficking protein)
- SLC12A8 (solute carrier family 12 member 8)
- MT1HL1 (metallothionein 1H like 1)
- CSTA (cystatin A)
